Organism: Homo sapiens
Source: Harmonizome dataset LINCS L1000 CMAP Signatures of Differentially Expressed Genes for Small Molecules
Set type: small molecule perturbation
Association: gene-small molecule associations by differential expression of gene following small molecule perturbation
Measurement: gene expression by L1000 assay

Increased expression (31):
1060P11.3, ANGPTL4, CD1B, CD1E, CLCA2, CNOT4, COL4A5, DENND1B, DUSP2, GAGE3, IFIT5, NFATC3, PALLD, PNMA8A, RCBTB2, RUNX3, SEPTIN6, SFTPA2, SFTPB, SFTPC, SLC16A1, SLC6A8, TFAP2A, TFDP2, TMEM100,
TMEM131L, TPSAB1, TPSB2, TSC22D1, TSPAN7, WLS

Decreased expression (52):
TM4SF1, SLC2A5, TPBG, CAST, G0S2, ITGB1BP1, MET, LCN2, FXYD5, AKR1C2, PCLAF, TYMS, NPC2, PLPP2, PSCA, CYFIP1, DKK1, S100A2, TCN1, H4C3, TNFRSF11B, CPE, SPINK1, PLAC8, SRRM2,
RPS4Y1, CXCL8, GSDME, MTUS1, RARRES1, CKAP4, TSPAN8, GABRP, PLS3, SCG5, SLC2A3, TFF1, MMP3, PLAAT3, LOX, REXO2, AFP, CD44, TOP2A, AGT, UGCG, CD24, SERPINA1, F3, RAB13,
RNASE3, YWHAB

Gene list: BRD-K07691486_roscovitine_SKBR3_3_h_3.33_um
